VU-0447134-2
Homo sapiens, Enrichr library LINCS L1000 Chem Pert Consensus Sigs

Set type: genes differentially expressed after treatment with a drug or compound
Resource: https://maayanlab.cloud/sigcom-lincs/#/Download

Up-regulated or higher (247):
SELENOP, PRPF4, B4GALT5, SFRP4, IRS2, MAB21L2, CTSC, TOB1, FYCO1, LGALS4, CEACAM6, CYTL1, GOLGA8A, SORL1, ZBED2, GPSM2, TLR4, LRIG1, NR2F2, AIF1, MPO, OGN, SIRPA, PRSS3, MMP9,
DSC1, HOPX, PMEPA1, TAF1D, GUCY1A1, GPX1, RAB40B, KHDRBS3, PTGER3, WDR37, E2F2, TBCB, CPA3, NFIB, STXBP2, PDE1A, KCNN4, GNA11, GATM, TIMP1, CACNB2, PRPS2, MTUS1, ITM2A, AHNAK2,
ADAMDEC1, IKBKE, DENND3, LST1, FCGBP, PLBD1, SORBS1, LGALS3, SLC2A5, MANSC1, NPY, COMT, LITAF, KRT23, POLR2I, PUF60, TMPRSS3, SEMA3A, ID4, CST7, CAV1, SCG5, ERG, TNS3, CTPS1,
CAVIN2, FRMD4A, ALOX5, SLC35F2, ZBTB20, PPP2R5E, COL3A1, DDX42, BASP1, TSPAN5, C3AR1, FCER1A, PDGFD, SMC1A, PYCARD, MAP3K7CL, GRIA2, LTBP1, ADH1C, TNS1, ZNF573, CD164, CX3CR1, BMP2, HAL,
CCL20, CFH, ATP1A1, ANXA3, FILIP1L, ARL6IP5, COL4A5, SLC26A2, F2R, CALML5, DMD, COL5A2, CANT1, SLC12A2, MMP7, GPI, EGR3, APMAP, ECM2, P2RY13, PCNA, MKNK1, OLR1, ASAP1, LEPROT,
SGCE, COL14A1, MFAP4, GGH, ABCC3, ZYX, TCIM, TMEM147, ORM1, ALOX5AP, ST3GAL5, RFTN1, TSPAN8, CP, MCL1, ARG1, ETS2, CLU, FABP1, CSF3R, CDH13, EREG, FAM8A1, AZGP1, PDLIM4,
ZBTB16, PLAGL1, NPY1R, KDSR, TOX3, GEM, PEG10, CRP, RNASE3, LHFPL6, PBX3, TM4SF1, NOX1, CEACAM5, ARHGDIB, SLC30A1, RNF167, AKAP1, FRY, SVIL, BAZ1A, PLOD2, HSD11B1, MYH11, CSGALNACT1,
LY75, TACSTD2, GALNT7, OLFML2A, PIGT, KLK7, APLP2, PRTN3, ITGAM, FASN, FHOD1, NBEAL2, PIP, SLPI, CYBB, SIK1, NR1I2, ELK3, PLS3, PLN, HNRNPA3, PFKFB3, CSDE1, ENAH, LY6G6D,
CNOT7, PLAUR, TXNDC9, TRIM14, LRRC17, ZNF91, C2CD2, SESN1, STX1A, RGS5, ST6GAL1, MET, MT1H, RUNX1T1, MS4A3, TUBA4A, GIMAP6, ANKRD10, DHFR, OLFM4, MCM4, RIN2, TNFRSF10B, MGLL, LAPTM4B,
PADI2, CALD1, AMPD3, AZU1, CTSG, IGF1, CD302, EIF1AX, ITGAV, ASPN, AREG, ABCA1, SLC26A3, TNC, MNDA, LAMA2, HAMP, UBA2, PALMD, GLIPR1, RCAN2, FAP

Down-regulated or lower (245):
ABCC5, ABHD4, ADAM10, ADCY1, ADM, AKAP12, AKR1C3, ALDH3A1, ALDH4A1, AMDHD2, ANGPT1, ANXA10, ARG2, ATF3, BAG3, BEX1, BEX3, CA12, CA2, CALML3, CASP10, CCDC86, CCL5, CCR7, CD200,
CD36, CD40, CD52, CD83, CD8A, CHMP4A, CIB1, COCH, COLEC12, COTL1, CPB1, CRABP2, CRYM, CSRP2, CTH, CTSE, CYP1A1, CYP1B1, DDIT3, DDIT4, DENND1B, DENND2D, DERA, DIO1, DMBT1,
DNAJB1, DSG3, DUSP1, DUSP5, EGFL6, EIF1AY, EMX2, ENO2, ENPP2, ERBB4, FABP5, FAM3C, FGFR3, FKBP11, FMO4, FOXF2, FZD2, GATA6, GBA3, GCDH, GCLM, GDF15, GLDC, GMPR, GSTA1,
GSTM3, HAS2, HBB, HDDC2, HERC5, HILPDA, HK2, HLA-DOB, HLA-DQA1, HMGN3, HMOX1, HOXC10, HOXC4, HOXC6, HSPA1A, HSPA8, IDH1, IFI30, IFI6, IFIT1, IGSF1, IL13RA2, INPP5F, IRF4, IRF7,
IRF9, ISG20, ISYNA1, ITGAE, JUND, KCNJ16, KDELR3, KDM5D, KIF20A, KIF23, KRT13, KRT14, KRT19, KRT5, LAMP3, LAMP5, LAP3, LEF1, LSM4, LSM5, LYPD3, MAGEA12, MAGEA3, MAGEA6, MAGEB2,
MCOLN1, MDFIC, MDK, MEIS2, METRN, MLF1, MME, MPPED2, MSMB, MX1, MYBL1, MYRF, NAGK, NELL2, NHERF1, NKX3-1, NMB, NOSIP, NQO2, NR2F6, NTS, NXN, OCEL1, P2RX5, P3H2,
PARP8, PCOLCE, PDZK1, PENK, PGGHG, PHACTR1, PHLDA1, PIN1, PIP4K2C, PIR, PKIA, PLAAT3, PLEKHJ1, PLIN2, PLK2, PLP1, PLPP3, PPIB, PRAME, PSAT1, PSMB9, PTX3, RAB29, RAB8A, RADX,
RASGRP1, RASIP1, RBM34, RCAN1, RHOB, RIPK4, RND3, RNH1, RPS4Y1, RRAS2, S100A10, SCD5, SCUBE2, SERPINA5, SERPINB2, SERPINB9, SERPINE2, SFTPD, SH3GL3, SIGIRR, SLC16A6, SLC17A3, SLC25A14, SLC27A2, SLC27A3,
SLC33A1, SLC3A2, SLC6A14, SLC6A8, SLC7A11, SLC7A7, SLC7A8, SNAI2, SNX10, SNX11, SOX10, SOX13, SPP1, SPRR3, SRC, SRPK2, STC2, STIMATE, STX7, SUPV3L1, TBC1D15, TBX3, TES, TM7SF2, TMEM268,
TMSB15A, TNFRSF21, TP53I3, TP63, TPD52L1, TPP2, TRAF4, TRIB2, TRPV2, UGCG, USP3, VLDLR, VPS28, WIF1, ZDHHC11, ZDHHC13, ZNF165, ZNF277, ZNF423, ZNF552
